Gene set: Nt Traf3 Ko P100 GSE147767 1
Species: Mus musculus
Database: Enrichr library RNAseq Automatic GEO Signatures Mouse
Study: GSE147767
Set type: genes differentially expressed between conditions of a GEO RNA-seq study

Up-regulated or higher (250):
Il1r1, Gbp9, Ifi44, Gm8113, Art2b, Pard6g, Robo2, Klrb1f, Ppp1r12b, Ly75, Dclk1, Clca3a2, Tap1, Gng11, Mylk, Ifngr1, Ube2l6, Prss27, Adar, Dhx58, Shisa5, Ifih1, Slfn4, Ifi203, Ano1,
Bcl2a1b, Cotl1, Cyb5rl, Il5ra, Dsg1a, Cxcl10, Ltc4s, Nfkb2, Gbp7, Cd82, Ddr2, Prdm11, Ubd, Zbp1, Rhbdl2, Obscn, Samd14, Tcf7, Plaat3, Psmb10, Oas1b, Afap1l2, Lgals9, Gbp4, Trex1,
Psme2, Dpysl3, Ifitm3, Aoc1l2, Ifi35, Trim34b, Slc30a2, Igkc, Gm5970, Fbxw17, Zbtb7c, Bhlhe41, Psmb8, H2-Q4, H2-T22, Krt17, Ifit1bl1, Gbp2, BC064078, Trim65, Dtx3l, BC021614, H2-K1, Relt, Ptger4,
Plb1, Maf, H2-D1, H2-Q5, Icam1, Gbp6, Sh2d4b, Gm43302, Oas3, Fbxo32, H2-Q1, Sp100, Epb41l2, Vcam1, Tnc, Rsad2, Ctss, Slfn8, Nfkbie, Or2v1, Rigi, Sp140l1, Ets2, Sspo, Bst2,
Oas1a, Tnmd, Clec2d, H2-Oa, Tmem229b, Rab20, Mmp9, Kndc1, Irf5, Krt14, Cmpk2, Chadl, Trim30a, Psd, Sp140, Vwf, Stra6, Slfn9, H2-T27, Ucma, Art2a, Irgm1, Klhl38, Ccdc33, Aif1l,
Apol9b, Lgals3bp, Trpm6, Clic4, Cftr, Fcgbp, Piwil4, Abhd2, Trim25, Oas2, H2-DMb1, Usp18, Oasl2, Samd9l, Psmb9, Sh3bp1, Trim30c, Gsap, Ldhb, Nebl, Exoc3l4, Phf11b, Stx11, Pdgfrl, Rtp4,
Epsti1, Parp12, Birc2, Cryaa, Pdcd1lg2, Slamf8, Mims2, Traf3, Sp110, Iigp1, Tor3a, Sema3b, Jak2, Trf, Phf11d, Itga2, Ifi27, Scube3, Gabrp, Eif2ak2, Tap2, Cacna1b, Oas1g, Ctsc, Misp,
Efhd2, Mndal, Ifit1, Il7, Parp9, Xaf1, Gbp3, Sema4c, Ifi47, Lrp4, H2-Q10, Sectm1a, Spib, Aoc1, Stat2, Celsr1, Irf9, Cxcl11, Nckap5, Zbtb46, Herc6, Igtp, Kctd12, B4galnt2, Gm11218,
Sh2d4a, Oasl1, Irgm2, H2-Q6, Ddx60, Plxnd1, Fam13b, Slc6a4, Vash2, Prickle1, Trafd1, Bcl2a1d, Ifit3, Spn, Mx1, Mpeg1, Gbp5, Parp14, Skint1, Myo1b, Tnfsf4, Il18rap, Ctsw, RP23-41B18.5, Ifit3b,
Eml4, Il18r1, Slc35g1, Akp3, Cd274, Mx2, Plekhs1, B2m, Cyp2d34, Irf7, Cd74, Stat1, Rnf213, Nlrc5, Slfn2, Extl1, H2-Q7, Foxs1, Adap1, Radil, Trim14, Tcp11, Isg15, Pglyrp2, Batf2

Down-regulated or lower (250):
Rapgef3, Gm4332, Ddit4l, Mcam, Brinp2, Vasn, Ctnnal1, Calml4, Tspan4, Wfdc2, Tmem50b, Ank, Card19, Rogdi, Bicdl1, Hspa12a, Net1, Pde4d, Ccpg1, Mafb, Zfp185, Jund, Aldh2, GM20388, Elovl1,
Plcg2, Myo6, Mme, Grhl1, Lbp, Camk2n1, Ghrhr, Cav2, Thrb, Dbp, Dio2, Tead4, Tnxb, Muc4, Gprasp1, Camk1, Rusc2, Zfp503, H1f2, Krt23, Tns1, Cgref1, Mustn1, Gstm1, Abi3,
Porcn, Zfp36, Shank2, Pdk2, Rara, Tmem108, Pcsk6, Cyp2f2, Itih4, Zfp804a, Hs6st2, Uap1l1, Spry2, Stard13, Plcd3, Selenbp2, Nptxr, St3gal5, Apln, Tspan5, Hectd2, mt-Atp8, Stc2, Acox2, Pls3,
Twist2, Me3, Pkia, Mtmr10, Atp6-ps, Adamts10, D930048N14Rik, Stab2, Il6ra, Acbd4, Slurp2, Ints6l, Eps8, Serpina9, Wnt7a, Cds2, Aff3, Rassf4, Mocs1, 2610528J11Rik, Arl4d, Acss3, Bmp4, Clcf1, Cdkn1a,
Nr1d2, Phospho1, Pdzrn3, Gas6, Cdh13, Pitpnm3, Asgr1, Plekhg6, Ids, Lypd5, Lpcat1, Entrep1, RP23-385G14.1, Dusp1, Stxbp6, Pgm5, Cpeb4, Rpl30-ps9, Cyp2b19, Klrg2, Sorbs3, Gm17455, Scnn1g, Slurp1, Mxd4,
Galnt15, Cib2, Sytl4, Creb5, Cpe, Pip5k1b, Anxa3, Slc6a2, Ppl, Padi1, Atp13a5, Phlda2, Gprc5a, Fxyd2, Rgs2, Rorc, Selenbp1, Gabre, Id1, Dtnb, Prelp, Slc29a4, Col12a1, Aqp1, Gdpd2,
Mtus1, Gm43110, Tmem252, Itga7, Znrf2, Kcnj2, Brsk1, Numbl, Trib2, Per3, Klk13, Elavl4, Pdzd7, Cav1, Psca, Klhl4, Dlk2, Fst, mt-Nd6, Adra1d, Cpm, Fhl1, Galc, Lpcat2, Dock8,
Eps8l1, Gm7694, Glis3, Bnipl, Lynx1, Eps8l2, Emb, Lrrn4cl, Trpv6, Scgb1a1, Dusp6, Hid1, Adipor2, Atp6v1b1, Ccdc9b, Cobll1, Ypel3, Ldah, Plxnb3, Aebp1, Mindy1, Ephb6, Bcl2l1, Cyb5a, Kcnj16,
Tpo, Phf1, Dysf, Crat, Tigit, Nol4l, Rnd3, Itga10, Tmem43, Gmds, Fmo2, Dhcr7, Epb41l4a, Tns2, Ppp1r15a, Camk2d, Slc22a4, P3h2, Maff, Rnf39, Heg1, Tfap2c, Kcnb1, Kank3, Arhgap18,
Nkd2, Gabarapl1, Por, Tbc1d9, Cadm1, Klhl21, St3gal4, D730001G18RIK, Ly6d, Upb1, Aldh3b1, Insig1, mt-Cytb, Ivd, Preb, Edn2, Ugp2, Gm10382, Phgr1, Depp1, Kif26a, Tef, Tsc22d2, Cracr2b, Elf3
